# FBXO11

Organism: Homo sapiens
Source: Harmonizome dataset LINCS L1000 CMAP CRISPR Knockout Consensus Signatures
Set type: gene perturbation
Association: gene-gene associations by differential expression of gene A following perturbation of gene B
Measurement: gene expression by L1000 assay

F-box protein 11. This gene encodes a member of the F-box protein family which is characterized by an approximately 40 amino acid motif, the F-box. The F-box proteins constitute one of the four subunits of ubiquitin protein ligase complex called SCFs (SKP1-cullin-F-box), which function in phosphorylation-dependent ubiquitination. The F-box proteins are divided into 3 classes: Fbws containing WD-40 domains, Fbls containing leucine-rich repeats, and Fbxs containing either different protein-protein interaction modules or no recognizable motifs. The protein encoded by this gene belongs to the Fbxs class. It can function as an arginine methyltransferase that symmetrically dimethylates arginine residues, and it acts as an adaptor protein to mediate the neddylation of p53, which leads to the suppression of p53 function. This gene is known to be down-regulated in melanocytes from patients with vitiligo, a skin disorder that results in depigmentation. Polymorphisms in this gene are associated with chronic otitis media with effusion and recurrent otitis media (COME/ROM), a hearing loss disorder, and the knockout of the homologous mouse gene results in the deaf mouse mutant Jeff (Jf), a single gene model of otitis media. Alternatively spliced transcript variants encoding distinct isoforms have been identified for this gene. [provided by RefSeq, Jun 2010] (NCBI Entrez Gene Database, 80204)

Increased expression (250):
TUBB6, CRABP2, CA2, RGCC, IGFBP5, PCCB, SCGB2A2, ADM, SIRT3, CITED2, TUBB2A, PLS3, SCGB1D2, GAS1, CXCL12, CAV1, SNCA, TPD52L1, SERPINB2, KRT14, NFATC3, CCN2, ANXA1, GABRP, MT1E,
CXCL14, KRT15, LSM5, ESR1, KRT5, LOXL1, CRYAB, PERP, RPS4Y1, BLNK, PHLDA1, CALML3, VTCN1, CD9, CAV2, COBLL1, SCNN1A, H2AC6, DEFB1, CCNG2, KRT23, MXI1, HBD, VNN1, BLVRB,
CD55, AZGP1, SELENOP, PALMD, SLC16A1, COL6A3, GJA1, FRMD4B, ANPEP, CCNC, SEC62, RHCG, MT1G, RANBP9, ASPN, MMP11, IDH2, TPBG, NPY1R, CP, MFAP5, KRT6B, DUSP5, FST, TBC1D9,
COG7, CSTA, PGAM1, STOM, SAT1, HSPA4L, MT1X, ATP6V1D, GRB7, DSG3, PTK2, EFHD1, OAT, MT1HL1, RND3, SLC4A1, S100A14, RCAN1, RAB38, BANK1, H1-2, NHERF1, PPL, CLDND1, RIOK3,
STK17A, KLF6, FBLN2, SIAH2, ELL2, SLC31A2, BTG3, PDLIM2, CYP26B1, TNFSF10, CRCT1, TCEAL9, RNF11, RHOH, MAFG, CHD9, KLK10, MRPS16, MNAT1, MT1H, RBM47, PXDN, TAGLN, MSMO1, CRISP3,
CCNA2, FN1, RIDA, MIR22HG, PLAU, FABP5, ZNF91, EIF5A, S100A7, PEG10, PELI1, PTPN13, DAXX, DNAJB9, LYZ, IFI44L, XPO7, EAF2, TFPI2, ADH1B, PEG3, AMOTL2, PRG2, ALAS2, AHSP,
CX3CL1, BBOX1, H1-0, PMAIP1, MCOLN1, ARHGEF10, SDC1, TGM1, S100A9, CLIP1, ST6GAL1, DAPK1, PLK2, SLC43A3, MT1F, PDCD10, CLTB, APOH, INSR, SCGB2A1, CTSC, TXN, KLK7, ARG2, CDC37L1,
PLIN3, PFKFB3, LEPROT, ANKHD1, FRZB, VTN, IFI27, LAPTM4A, CRNN, CXCL9, SERPINA5, CLEC2B, RAB7A, CEACAM1, SIX1, HACD3, FGF13, PRKAR2B, PPP1R1A, JPT1, ZNF706, TIMP3, LUM, PDLIM3, DSE,
MXRA8, YIPF6, MKNK2, CPE, BEX4, SELENOT, ATP6V1C1, DCN, RABGGTB, GNAI3, ADK, ALDOB, TPM2, SERPING1, DBP, SPRR1A, TBL1XR1, SPINK5, CARHSP1, CHAC1, MZB1, UBR5, DUSP1, PLXNC1, FGFBP1,
SPRR1B, PLIN1, SEC61B, MDFIC, ABI1, LRRFIP1, ARHGAP29, PLEK, SSBP2, KRT17, G0S2, MMP9, MCL1, CYP11A1, GLTP, ANXA2P2, CDH1, WDR26, TFDP1, ASPH, OXTR, SEPTIN10, ME2, CAPG, HACD2

Decreased expression (249):
AGR2, ADO, MAGEA3, GNAS, SMC1A, SPINK1, MBOAT7, LGR5, AKR7A2, OLFM4, TNFAIP3, ENC1, CXCR4, DHRS2, GPX2, PLAT, PAK1, JADE2, MAGED1, ACSL5, PRKCA, CHI3L1, FGFR3, CST3, TGM2,
SLC4A4, SORL1, PUF60, MSLN, SATB2, IL7R, TXNIP, SCG5, CRIP1, TFF3, GALNT7, SOCS2, CNR1, MYH11, UBR4, CDH17, CSRP1, PIK3R1, CCNB1, FABP6, KRT20, EPHB2, PRAME, GPA33, NRCAM,
TNIK, DMBT1, GSTT1, PRUNE2, TGFBI, DNM1L, IFI30, PPARG, EPHA4, CLCA1, PCSK1, EDN3, HSPA8, CHST1, EFNB2, FLOT2, HPCAL1, SLIT2, PENK, DYNC1I1, GUSB, SLC26A3, MLPH, PDE4D, TSPAN8,
TKTL1, ABCC3, CHST2, SRGN, SPATA20, FAR2, HNMT, DEFA5, GAPDH, SIDT2, COL4A6, SLC26A2, FABP7, ADD3, G6PD, IKBKE, ITPR3, NUAK1, AKAP8, PLCB4, EFHD2, GFAP, HGSNAT, COL9A3, SRI,
ITPKB, GALC, OS9, MAST4, TGOLN2, MTMR11, DEPTOR, AGA, ADGRE5, ANXA4, METRN, MGST2, GRIA2, KRT8, CIRBP, PTP4A2, TSKU, S100P, CX3CR1, CCL20, GOLIM4, USP48, AGT, CKAP4, AQP4,
SPTAN1, CTSK, TBC1D5, PIP4K2C, PTPRD, SAMM50, RELB, H2AX, REG3A, SSX1, UBA1, BMP7, YTHDF1, LMO3, TIMP1, ADARB1, MANSC1, NEFH, DPY19L2P2, CSGALNACT1, DDAH1, KRT7, TRIM68, LDHB, MAGEA12,
SPOCK1, VIPR1, TST, PRKCSH, SFTPD, TENT5A, TRAF5, LRP4, SPINK4, FXYD5, PATZ1, SLC12A2, LARS2, LAMP3, TCIRG1, GOLGA8A, COL9A2, SYNGR3, STXBP6, KCTD14, SFTPA2, CNTNAP2, HMGCS1, RELA, COQ8A,
FEZ1, SRSF6, PTGER4, FUCA1, LGALS3BP, ELAPOR1, ARF3, DLX2, SHISAL1, TLE4, CSTPP1, TCIM, SFTPB, PLA2G2A, DEFA6, ABCC1, MUC2, FOXM1, KCNJ15, RPS6KA3, C1orf216, CRH, RABGAP1L, POF1B, CASC3,
SLCO1B3, MAOA, TFF1, TAGLN2, ICAM2, DGKZ, MFHAS1, PIR, CIAO3, PPP1R13B, MAF, ATP2A3, NEDD9, NDUFS2, ASB9, GPM6A, TSC22D1, PLEKHB1, ELOVL5, PFKL, VAMP3, FTH1, EPN2, BTBD3, APLP2,
SYNM, CYTH1, BIK, PARP4, TIMP4, GNG3, SIKE1, XYLT1, PRPF6, PPIC, RABEP2, LRRC47, ABCC4, NOX1, TRIM38, KLF2, PRSS21, ANK3, QPCT, GNB1, GSTK1, MAGEA11, MAP3K11, CD36

Link: https://ncbi.nlm.nih.gov/gene/80204
